# 6-Mercaptopurine

Organism: Homo sapiens
Source: Enrichr library Proteomics Drug Atlas 2023
Set type: proteins whose abundance changes after treatment with a compound
Resource: https://www.nature.com/articles/s41587-022-01539-0

Up-regulated or higher (146):
AAGAB, ABCE1, ABLIM3, ACTG1, ACTN1, ADAM10, ADAM22, AHCY, ANXA3, ARL2BP, ASF1B, ATG3, ATP5IF1, B2M, BIRC5, BOLA2, C1QBP, CALR, CALU, CCDC158, CCDC88A, CCT5, CD2BP2, CDC25B, CDC34,
CFAP36, CKS2, CLDND1, CLNS1A, CNPY2, CNTNAP1, CRELD2, CSTB, CYCS, DDX21, DNAH5, DNAJA1, DR1, DUSP6, EIF3L, ELP5, ERICH5, ERVMER34-1, F13A1, FADD, FEN1, FXN, GAPDH, GEMIN4, GINS4,
GTSF1, H2AZ1, HIVEP2, HPCAL1, HPS4, HSP90AB1, HSPA5, IFIT1, IFT74, IKBKG, IVNS1ABP, KDM4C, KPNB1, LRPPRC, LRRK1, MAD1L1, MIEF2, MKLN1, MPC2, MRPL30, MRPL57, MT2A, MYH9, NABP2, NAP1L1,
NASP, NES, NPTN, OSBPL8, PAFAH1B2, PAIP2, PGAM4, POLK, POTEI, PPIL2, PPP3R1, PPT1, PSMA1, PSMD2, PSMD4, PTMA, PTMS, QTMAN, RAN, RCN1, RCN2, RPL10A, RPL18A, RPL26, RPL27A,
RPL36AL, RPL7L1, RPS10, RPS16, RPS20, RPS23, RPUSD1, RWDD1, S100A11, S100A4, SET, SKA3, SLC16A3, SNRPG, SPTBN4, SRSF5, SSR1, SSRP1, STAM, STMN1, STMN2, SUFU, SUMO2, SUMO3, SYAP1,
TAGLN2, TFAP4, TIMM13, TIMM17B, TIPRL, TMEM205, TPGS1, TPM2, TPM4, TSR2, TTC17, TTC19, TUBA1A, UBC, UBE2C, UBE2R2, UBR7, UFC1, ZNF146, ZNF428, ZNF675

Down-regulated or lower (146):
ABCA2, ABCA7, ALG3, ALG8, AMOTL2, AP1S3, APOB, AREG, ATP13A3, ATP5F1E, ATXN2, B4GALT7, BCDIN3D, BCL6, BRCA2, C1QTNF3, CACNA2D2, CCDC28A, CCND3, CD63, CDK18, CERCAM, CERK, CHKB, CHST12,
CLK1, CMIP, COBL, COL14A1, COL1A1, CRIP2, CRIPT, CSNK1A1L, CTSL, CTSZ, CYB5D2, CYP1A1, DAPK1, DOCK10, DOHH, DPY19L2, DPYD, DUS4L, DYNLT3, EGFL7, ERCC6, F2, FAR1, FBXL19, FDFT1,
FGA, FGB, FGFBP1, FN1, FUS, FUT1, GAB1, GLDC, GNS, HFE, IFT54, ING1, INPP5J, KLHL18, LAMA3, LMF2, LPCAT3, LRP10, LTBR, LYST, MAP3K2, MBIP, MBP, MID1, MKRN1,
MOCS1, MT1E, MYH6, MYO3A, NAIF1, NCOA4, NEIL1, NEU1, NFE2L1, P2RX4, PAH, PARP8, PCSK6, PER2, PIK3CD, PIP, PLD1, PLD3, PLEK, PLEKHA2, PLEKHA8, PLPP2, PLXNA3, PPP1R13B, PRKCG,
PRNP, PRSS12, PTDSS1, PTPRU, RASSF8, RBX1, RGN, RHBDF1, RNASE4, RPS29, SCARB1, SCLT1, SERINC1, SERINC5, SESN1, SESN2, SET, SIMC1, SLC15A4, SLC1A4, SLC30A5, SLC35B3, SLC38A7, SLC4A3, SMTN,
SON, SP140, SPATA2, STK17A, SYPL1, TAPBP, TGFB1I1, THBS1, TM2D3, TMED3, TMEM59, TP73, TPCN1, TRAF3, TSPAN3, VCF1, ZBED1, ZBTB48, ZCCHC24, ZNF263, ZNF408
